# TMEM130

Organism: Homo sapiens
Source: CM4AI KOLF21J CRISPRi Gene Perturbation Atlas, Harmonizome

Up-regulated genes (229):
MYO16, RNF227, MEIS1, CFAP126, PYGO2, KCNK13, THBD, GABRD, HES4, IL4I1, LDHAL6B, ZNF98, KISS1, TMPRSS5, SLC22A6, HNRNPF, LMO2, PIK3R5, CYP2F1, LRRC74B, BOLL, CMPK2, TBX1, LYNX1, SEC14L5,
HLX, TUBA3D, HNRNPL, RBM48, ROPN1L, FAM167B, SLC16A8, TBXA2R, TNFRSF9, NIPSNAP3B, AZU1, LGR5, FAM163A, SELPLG, IL5, RIOK2, RBM45, KCNIP2, DAPL1, LPCAT4, SMIM17, FRMD7, LRRC75A, PPP2R5D, GTPBP6,
NKPD1, MAP1LC3C, CFAP90, NLRC3, SMPD3, TMEM147, JAML, CFAP45, TSLIG1, PGBDF, TNF, PTPN22, CCDC194, CASQ1, KLK5, MYH7B, MAPDA, ARHGAP30, TTC16, OR2T8, SPATA16, LEPROTL1, SLC14A2, AKAP6, CCDC87,
ADGRA1, SVOP, MS4A15, FAM78A, LRRTM2, NDUFC2, SERINC4, HLA-DPA1, MRPL49, TM4SF19, PABPC1L2A, MEIKIN, TEX12, ZNF219, BATF2, GOLGA6C, PGBD4, SAXO4, GLRA3, AZIN2, ADGRG1, MGAM, ZNF230, PPP1R14C, HACD1,
PRRT1B, PCDHB14, FOXP3, PCDHGB2, ZNF319, GADL1, LCN15, AP4S1, ZMYND15, PYCR2, EIF2AK2, RAF1, FAM9B, CLDN14, ADGRA2, LCP2, SMIM36, LIG4, C1orf162, RAG2, SGCA, TNS4, HCRTR1, LMTK3, IPO4,
ZFP92, GRP, FLACC1, PRSS27, P4HA3, TRAM1L1, LILRB3, SAMD15, TAS2R9, ATP11B, CFAP44, KLK6, REG4, RSPO3, ZNF177, HBM, C2CD2L, LRCH1, PNMA6A, DMRTC1, TRPM1, MYL5, FGF4, LBH, SLC17A8,
FKBPL, SCIN, RPL6, CD79A, TMEM132E, CCDC92, ADAM11, CCDC166, HHAT, IQUB, EN1, LSM6, SAP18, LPAR5, ADRA1A, RBCK1, TEKT2, MAP3K6, SMYD1, SPX, JAG2, RAD51AP2, RHOV, IFIT2, TRIM73,
FKBP2, CLEC4C, GSC, TGFBR3L, SFN, DHX16, SMIM47, ZNF524, CSAG1, GOLGA6L7, HAL, RAB24, RIPK4, NOD2, MCMDC2, EBLN1, LRRC3, RSAD2, PLET1, FMO3, UBE2L5, IL19, RPL23A, CLDN2, TNFRSF11B,
SERPINA10, PTGER4, SHC2, LANCL3, STAB2, TMEM255A, ADAM29, FABP9, SYT3, INSL6, CX3CL1, ASB4, PHOX2A, DHRS2, OR52H1, PDP1, TTLL10, PLEK2, KIAA1210, PLA2G10, FZD1, RBFOX2, SLC10A6, CIMIP4, KCNJ9,
KPNA7, SULT1A3, IL24, PTGER2
